Organism: Homo sapiens
Source: CM4AI KOLF21J CRISPRi Gene Perturbation Atlas, Harmonizome

Up-regulated genes (228):
ABITRAM, ABRA, ACKR2, ACOT1, ACTL10, AHSG, AK1, ANXA10, APBA3, APLNR, APOA2, APOH, APP, ARHGAP40, ARSF, ART1, ASB5, ATOH7, AVP, AWAT1, BCS1L, BDKRB1, BIN2, BRCA1, BTG4,
C10orf90, C19orf67, C1QTNF9B, C2orf80, C3AR1, C7orf33, CACNG1, CALHM3, CBLN3, CCN6, CD1C, CD80, CEBPD, CEBPE, CIMAP1D, CIROP, CLCNKB, CLEC12A, CLEC3A, CLIC3, CNOT12, CRISP2, CRTAM, CRYBB2, CSF1R,
CSF2RB, CSF3R, CTH, CXCR6, DCLK3, DLEU7, DLG3, DLL4, DMRTB1, DNASE1L2, DPEP2NB, DRD2, DUSP6, DYNAP, EBF2, ERAP2, ESX1, EXOC3L1, F7, FBXL8, FGF23, G6PC1, GABRA4, GAD2, GALNTL6,
GARIN1A, GC, GMCL2, GNAT3, GOLGA8N, GOLT1B, GPR37L1, GREB1L, GRXCR2, GSG1L2, H1-6, HCRTR2, HEPN1, HIRA, HMGB4, HSF4, HSPB2, IDI2, IDO2, IFITM10, IGIP, IL21, IL36G, ITGBL1, KANSL1,
KCNA6, KCNS1, KHDC3L, KIFC2, KRT23, LGI1, LGR4, LPAR4, LRRC1, LRRC10B, LRRC31, LRRC43, LRRC8B, LTK, LY6H, MAB21L3, MAGEA2B, MAN2A2, MAS1, MB, MED19, MEI1, MEP1A, MKRN3, MRC1,
MS4A7, MYF5, MYF6, MYOZ2, NACA2, NANOGNB, NELL1, NLGN1, NPBWR1, NUTM2B, NYX, OR2AJ1, OR2D2, OR2L2, OR51L1, OR52N5, OR5H2, OR5P3, PADI6, PAQR5, PASD1, PATE2, PATL1, PAX7, PCCA,
PCDHA3, PCDHGA4, PCNP, PHACTR3, PLEKHG7, PLGLB2, PLXNC1, PMIS2, PPBP, PPP1R14C, PRDM5, PROP1, PRR20G, PTK6, PTPN22, RAB36, RGR, RGS4, RGS8, RHAG, RIIAD1, RNF152, RNF39, ROBO4, RP1,
RTN4RL1, S100G, SAMD4B, SCG2, SCRT1, SERINC4, SH2D1A, SIGLEC10, SLC10A6, SLC2A13, SLC2A2, SLC30A4, SLC35G6, SLC5A1, SLC6A7, SLC6A8, SMCO3, SP9, SPEM2, SRP68, SSPN, STARD6, STK17A, STPG2, TBC1D5,
TGM6, TMEM273, TMPRSS15, TMPRSS3, TRIM15, TRMT13, TTPA, UCMA, UGGT1, UGT2B17, UMODL1, UNC45B, USP26, UVRAG, VHL, VMA22, VWA3A, VWA7, WAPL, WDFY4, YTHDF2, ZC3H6, ZMYND10, ZNF28, ZNF441,
ZNHIT6, ZSCAN16, ZXDA

Silenced gene: NCKAP5L
